Cabazitaxel
Homo sapiens, Enrichr library LINCS L1000 Chem Pert Consensus Sigs

Set type: genes differentially expressed after treatment with a drug or compound
Resource: https://maayanlab.cloud/sigcom-lincs/#/Download

Up-regulated or higher (240):
ABCG1, ACP5, ACTC1, ACTN1, ACTN4, ADIRF, AGPAT5, ALB, ALCAM, ALDH1A3, ALOX5, ANKRD27, ANPEP, ANXA1, ANXA3, APOD, ARL4A, AURKA, AXL, AZGP1, BAG2, BIK, BIRC3, BUB1B, CALML5,
CAV1, CAV2, CAVIN1, CCDC59, CCDC86, CCL2, CCL5, CCN1, CCNB1, CCNB2, CD53, CD69, CDC20, CDKN1A, CDKN3, CHMP4A, CLGN, COCH, COL4A5, COL9A2, COTL1, CSGALNACT1, CYTL1, DDX10, DDX39A,
DEPDC1, DIRAS3, DKK1, DLC1, DLK1, DRAP1, E2F5, EBNA1BP2, EGR1, EGR2, EIF3B, EMC8, EMP3, EPHA2, EPS8L2, EREG, FABP4, FASTKD1, FGF13, FNBP1, FOSL1, FSCN1, FSTL1, FXYD5, GADD45A,
GAL, GLIPR1, GPM6A, GPM6B, GPR171, GPRC5B, GSPT1, GTF3A, HACD1, HMGCS2, HOMER1, HRAS, HTRA1, ID1, IER3, IFITM3, INHBB, INPP1, IRS1, ITGA3, ITGA6, ITGB4, ITPA, JADE2, JCHAIN,
JMJD6, KCNN4, KIF14, KIF20A, KPNA2, KPNA4, KRT14, KRT17, KRT18, KYNU, LAMC2, LAPTM4B, LHFPL6, LMO4, LOXL2, LPL, LPXN, LRRC59, LRRC8D, MFSD12, MLPH, MMP9, MOCS2, MPHOSPH6, MS4A1,
MSRA, MT1E, MT1F, MT1G, MT1H, MT1HL1, MT2A, MTIF2, MYBL1, MYO5A, NELL2, NMU, NNMT, NOP16, NRN1, NT5E, NXF3, P3H2, PADI2, PARP8, PEG10, PFKP, PHLDA1, PHLDA2, PIEZO1,
PIP, PLAC8, PLEK2, PLK2, PMP22, PNO1, PODXL, POLR3E, PON2, POSTN, PPP3CA, PRMT1, PRSS21, PSMD12, PSMD9, PSRC1, PTBP2, PTPN12, PTTG1IP, PTX3, PXN, REEP5, RELB, REXO2, RGS13,
RND3, RPP40, RPS27L, RRP15, RRS1, RTCA, RUBCNL, RUNX3, S100A10, S100A4, SACM1L, SATB2, SCUBE2, SDC2, SDC3, SEC62, SENP6, SERPINA5, SERPINB1, SERPINB9, SERPINE2, SESN1, SH2B3, SLC25A32, SLC2A5,
SLC39A6, SLC39A8, SLC7A5, SMAD3, SNX10, SOX9, SPP1, SPRY2, SSX1, STAP1, STEAP3, SUPV3L1, TAP2, TARBP1, TBC1D8, TCL1A, TFF1, TGFB1, TIGAR, TIMM13, TIMP1, TIPARP, TMEM158, TNFRSF12A, TOX3,
TPBG, TPD52, TPM1, TRIM14, TRIP6, TSPAN4, TUBA4A, TUBB6, U2AF1, UBE2S, WSB2, YRDC, ZDHHC11, ZIC1, ZYX

Down-regulated or lower (247):
PGM1, SH3YL1, MAGED1, BPIFA1, PDIA6, TSPAN8, SEL1L, NOP53, TRIB1, DNAJB1, DDIT4, MFAP4, ATAD2, FDFT1, DTL, PGK1, ZBTB35, MTHFD2, MSMO1, RHOBTB1, CRTAP, DNAJB9, FIS1, HBP1, NUSAP1,
SLC25A6, DHFR, IDH2, AKR1B10, MAN2A1, MYH10, TBX3, FANCI, PCLAF, COBLL1, PPP1R3C, MPZL2, GLUL, TMEM243, EEF1B2, AFF1, PHGDH, FANCG, PITPNB, MELK, ABHD3, UBR7, USP1, SST, PHKA2,
CALCA, LAMP5, CANX, BPGM, DDX11, PLTP, PCSK5, ECHDC2, IMPA2, SOX4, SERPINH1, KDM5D, NRGN, PMM1, CALD1, SLC24A3, RANBP1, KLF13, PLCXD1, OSER1, FBXO3, INSR, MCM4, RNMT, ZBED1,
CYP4F3, BRCA1, NCAPD3, ALDH3A1, SPARC, NOTCH2NLA, LYZ, RORA, TOPBP1, HELLS, TOMM70, TMPO, STAU1, CENPU, COG5, CCNF, MCM2, HADH, EEF1D, GINS1, SELENOP, NPC2, HSPA6, SHMT1, NREP,
SCGB1A1, ACO1, GADD45B, DAPK1, MCM5, ZSCAN18, TUBB, RAD9A, RPS4Y1, RFC4, PGD, HPRT1, TBL1XR1, SLBP, FGG, HSPA1A, ATXN1, MCM3, HNRNPA1, NISCH, RFC5, STMN2, TXNDC9, CDT1, DEPP1,
ERGIC3, CDCA4, AGR2, CDK2, BET1, WFDC2, KCNJ15, CDK2AP2, POLE2, ALDH1A1, TMED10, DNTT, CD99, AQP3, THOC5, INSIG1, GINS2, HOPX, TOP2A, MGP, TCIM, WDTC1, UNG, HOXA5, MDFIC,
MAPK1, MAFB, AKR1C1, MAOA, TMEM45A, UBQLN2, CEACAM5, COL3A1, RRM1, E2F8, CNNM3, ABHD4, MN1, CBX5, UBE2C, GPC3, KCNJ16, ALDOC, MCM7, CDC45, CDK1, GOLGA7, VPS72, GUCY1A1, WEE1,
ASF1B, FGB, AKR1C3, PRDX2, GNPDA1, TMEM97, RGS5, PLIN2, RRM2, NOTCH3, POLD3, WSB1, IGFBP5, AHCY, FXYD2, PDE10A, ALDH2, ZBTB5, THBS2, OGT, MCM6, TENM4, EAPP, LAMP2, MSH6,
HBB, ZWINT, ANG, SPINK1, BGN, PCNA, ST13, MLLT11, FOXJ3, RPS25, PDGFRL, AKR7A3, SFTPA2, IDH1, HILPDA, ACAT2, FEN1, ATP1B1, MDK, LRRC41, PRIM1, CHEK2, RAD51AP1, IGF2BP2, CRYL1,
NME4, YPEL5, PFDN5, EIF3L, P4HA2, UCP2, AKR1C2, MTMR11, SLC37A4, TYMS, VLDLR, ENO2, RBBP4, MYO1D, MRPS2, TMEM106C, UBE2A, BAHCC1, INSIG2, KIF11, KDELR3, CASP2
